Organism: Homo sapiens
Source: Harmonizome dataset LINCS L1000 CMAP CRISPR Knockout Consensus Signatures
Set type: gene perturbation
Association: gene-gene associations by differential expression of gene A following perturbation of gene B
Measurement: gene expression by L1000 assay

Increased expression (249):
ADIRF, MT1E, ESR1, CD320, RNASE1, H1-2, PRKAR2B, TBC1D9, TFPI2, DNAJA3, CPB1, ARHGAP29, LRRC17, NPY1R, LAMP5, BEX1, TFF3, LPAR1, PLK1, TMT1A, POP7, SPARCL1, CXCL14, MEIS1, TCF4,
NRGN, TPSAB1, HOXB2, MT1F, NUSAP1, FASN, EMP3, LGALS1, RAMP1, CP, MPC2, SPON2, FGFR3, GULP1, GNG11, ELK3, IGFBP5, WFDC2, MAOA, SNAP25, LYN, HMGB3, MNAT1, MSMB, HBB,
SERPINF1, NME5, UGT2B28, SCGB2A1, ADAM9, ASRGL1, TPBG, TXNDC9, CST3, SELENOP, CAPN1, GPX1, XIC, NOTCH2NLA, NNMT, FRZB, PLAAT4, H2BC12, SDC2, CYB5A, EIF5A, TMSB15A, DEF8, HOPX, CHN2,
ISYNA1, GSTM3, CASP2, MMP1, SC5D, TSPAN5, COMMD8, NAV3, FKBP1B, SPON1, NDUFB6, DNALI1, PDGFRL, ITGB3BP, RPA3, BLNK, CLDN10, C4BPA, TFPI, TMEM126B, CLU, TPRKB, DUSP11, ASPN, CENPU,
ATP5ME, NUDT9, CCNG2, DCPH1, TMBIM4, PLAAT3, GLUL, GPNMB, TIMP1, HOXC6, MAP7, METTL5, RBBP8, KCNE4, ANPEP, PCLAF, SLC30A1, CA2, BAD, IGFBP2, HSBP1, IPO13, VCAM1, LDOC1, TRAPPC2L,
FIS1, MRPL13, TSPAN12, CRYM, SCAND1, SH3BGRL, AKR7A2, RWDD1, MT3, PPP2R3C, S100A2, CCND2, SST, EEF1E1, SMURF2, MZT2A, SOX2, CGRRF1, MUC1, PLEKHF2, APOD, EPHX1, EMX2, EPS8, PUDP,
NPY, LY86, SIKE1, MED28, GUCY1B1, GOLT1B, AKR7A3, RRAGA, CDC20, TSPAN1, CDKN3, ELP5, RGS2, LSM3, STT3A, PDZK1, CAPZA2, ANXA5, DHCR24, STK17A, SEMA6A, SERPINA5, EVI2A, WASF1, FUCA1,
ADCY1, CD36, HHEX, PRDX2, NMU, C1D, IRF8, NUTF2, TMEM14B, GJA1, RAP1GAP2, SNRPG, CNN3, ZNRD2, MRPL49, WTAP, REXO2, COXFA4, TRMT112, CILP, SEC61G, RSL24D1, IDO1, ATP5MG, ENTPD3,
ATF1, FGF13, BANK1, TGFBI, C3, ATP2B2, INSIG1, PDIA4, COX7B, H2AC6, PPIH, DYNLL1, ITGAE, RNF115, TNNT1, LSM6, PPP1R1A, GHR, VAV3, BCHE, HEBP2, ALDH1L1, LOC283683, NME7, RGS5,
HSPB8, PEX3, SAR1B, ABHD17A, KAZN, CYP2B6, H2AC25, APLP2, CRIP2, CCL21, ZNHIT1, PRIM1, COIL, ANKRD10, UGCG, SLC39A6, SERPINA6, PPP1CA, MRPL11, IGF2BP3, SMYD3, STK39, TYROBP, NPM3

Decreased expression (249):
MMP12 NELL2 PRKCA EIF1AY FAIM PACSIN2 KDM5D DSP SYNM S100A7 SLC5A6 RPS4Y1 NEBL SIK1 CXCL5 FBXO11 SVIL CDA CSGALNACT1 IL2RG BCL11B ODAM ERAP2 CEACAM1 MACF1
FHOD3 TARBP1 SRC WARS1 RAD23B ZFAND5 CX3CL1 ACTA2 KLF9 CDH17 EGR2 GPX2 BAX HAS2 SEMA4D IFIH1 ASS1 ATP1A1 LCK SELE LY75 LAMP3 ZFP36 GATA6 TUBB2B
RCAN1 KRT81 PDZK1IP1 HBEGF WDR7 PRSS21 CCN2 ALDH5A1 LY6D AUTS2 BHLHE41 LGALS3BP FERMT1 PLCB4 JUNB SLC6A14 PTBP3 GOLGB1 CAPRIN1 PAK1 EPB41L4B HLA-DQA1 ETFB KCNN4 PADI2
ABCG2 MVP SLC12A7 ABCC3 PFKP B4GALT4 S100P SERPINB1 CH25H SPOCK2 GABRP CERS6 IARS1 KLF7 HSPA1A NEDD9 POSTN WFDC1 PTGER4 TSPAN8 MSL1 LCP1 GBP2 NCOA3 JMJD6
BMP4 TWF2 ATP10B TNFAIP3 KIFAP3 STAT1 CTSZ CD96 SOX10 KLK10 SLAMF7 AKR1B10 SRD5A1 TNFRSF11A CALML5 NAV2 IL32 GOLGA3 PTGES ACTN1 ALDH3B1 RARRES1 TNNC1 FABP7 PODXL
NR1D2 CASP10 FAR2 KRT16 KDM3A SEPTIN9 GABRE LPIN1 DSC2 ATF4 DDX3Y C1S CRYAB ADM PLAUR COL9A2 ZFP36L2 ATP9A CHD7 CLNS1A RRS1 IER2 TADA2A LAMB3 ARFIP2
SORL1 HSPH1 PPFIBP2 DDR1 OPTN PIK3CD PER1 DMD APOL2 DUSP2 PTCH1 TCN1 KYNU CST7 USP18 MAPK1IP1L FXYD5 GLS MYO1C GNAQ FOSL2 CST1 KLF6 APOBEC3A AGTPBP1
LRRN3 NES HSPG2 MAGEA12 PTPN22 PALLD FNBP1 FZD7 NRCAM TRAPPC3 CARMIL1 MLEC MAGEA3 CSF2RB BMP2 PDE4D PER3 IRS2 CHPT1 USP9Y PLBD1 EPS8L2 NQO2 ZMAT3 TNFRSF17
VNN1 CAMK2N1 RRBP1 YARS1 KIF1B ARL14 SERPINB5 HSPD1 DKK1 CEMIP TMC5 FAM50A LAPTM4B KRT14 EPS8L3 ITK ERBB2 EIF4G2 CORO1A PTPN7 IGSF3 DUSP4 SPATA20 CLDN8 IL27RA
CYTIP CHST11 TRAF1 ADGRG1 CD247 ANXA1 SPAG1 PGK1 KLK6 SLC7A1 RELB CCDC93 SLC18A1 YLPM1 SOX11 DNAJB2 FAM30A SLC67A1 CDK5RAP3 DROSHA MYH9 CALB1 CEBPD PGAP3

Gene set: CD109
CD109 molecule. This gene encodes a glycosyl phosphatidylinositol (GPI)-linked glycoprotein that localizes to the surface of platelets, activated T-cells, and endothelial cells. The protein binds to and negatively regulates signalling by transforming growth factor beta (TGF-beta). Multiple transcript variants encoding different isoforms have been found for this gene. [provided by RefSeq, Apr 2014] (NCBI Entrez Gene Database, 135228)
Link: https://ncbi.nlm.nih.gov/gene/135228
